# GSE72895,GSE72896 0 V 1 PROGESTERONE MOUSE

Organism: Mus musculus
Source: Enrichr library RummaGEO DrugPerturbations 2025
Set type: genes differentially expressed after treatment with a drug or compound
Resource: https://rummageo.com/

Up-regulated or higher (537):
Abcb6 Ackr3 Aco1 Acss2 Actr8 Adam12 Adamts14 Adamts16 Adamts20 Adamts7 Add2 Adh5 Adissp Adrm1 Aen Aftph Aifm1 Ak2 Alad Alas1 Alas2 Alcam Aldh3b1 Aldoc Alkal2
Alpl Amdhd2 Ank Ankrd13a Ano5 Anpep Ap1m2 Ap1s3 Ap3b2 APOBEC3H Aprt Arhgap44 Arhgef4 Arl2bp Arl4c Arpc5l Aspscr1 Atic Atp1a1 Atp1b1 Atp1b3 Atp1b4 Atp2b2 Atp2c2 Atp6ap2
Bag5 Baiap2 Bbln Bcl2l10 Bmp5 BOLA2B Borcs5 Bpgm Bspry Ca13 Cacna2d3 Calb1 Cant1 Caprin2 Cbr3 Cbs Ccdc12 Ccl28 Ccr1 Ccs Cdc34 Cdc42se2 Cdca4 Cdkl1 Celsr2
Cenps Cep78 Cerk Cfap119 Cftr Chdh Chlsn Chmp1b Chst11 Chsy1 Cib1 Cimap3 Cipc Cited4 CKMT1B Clcn5 Cldn3 Cltb Cnbp Cobl Col6a1 Col6a2 Col6a6 Comtd1 Coq5
Coro2a Cox6c Cox7a2l Cpxm1 Crabp1 Csf3 Cstb Cxcl14 Cystm1 Dact2 Dapp1 Dcaf11 Dcxr Ddx18 Ddx21 Ddx51 Def8 Degs2 Denr Dgat2 Dhcr24 Dhcr7 Dhodh Dhrs9 Dio2
Dipk1c Dlx5 Dmrta1 Dmrta2 Dnah14 Dnajc11 Dnajc2 Dolpp1 Dpy19l3 Dr1 Drd4 Dsc2 Dus1l Ebna1bp2 Echdc1 Eef1e1 Eeig1 Efcab7 Efnb2 Egln1 Elf3 Elf4 Elf5 Elmo3 Elovl5
Entpd6 Epb41l4a Esrp1 Esrra Exosc5 Eya2 Ezr Fam184b Fam221a Fam234b Fancf Far1 Fasn Fbxl14 Fcgbp Fcsk Fermt1 Fis1 Flvcr2 Fmo1 Foxi3 Foxj1 Frrs1 FTL Fuca2
Fut2 Fyn G6pdx Gad2 Gadd45g Galk1 Galnt7 Gart Gas2 Gask1a Gata3 Gcnt3 Gdnf Gfer Ggta1 Gldc Glul Golph3 Gosr2 Gpaa1 Gpr4 Gprc5c Gps1 Grhl2 Gsto1
Gtf2f2 Guk1 Gsr Haghl Haus8 Hddc2 Heatr1 Hdc Hgfac Hibch Hk2 HLA-DMB Hmbs Hnrnpa1 Hnrnpa2b1 Hnrnpd Hnrnpk Hoxd13 Hs3st1 Htra1 Htra2 Hunk Hyal1 Hyal2 Hydin
Dap Il17rb Ildr1 Insl6 Ippk Iqgap2 Iqsec3 Irak1 Irf6 Itgae Itgb6 Itpk1 Iyd Jam2 Jtb Katna1 Kazn Kcne1 Kctd14 KIAA0930 Kif5c Klhl12 Krt16 Krt8 Kyat1
Lamb3 Lamtor2 Large2 Ldha Lig3 Lima1 Lipg Lipt2 Lpar3 Lpcat3 Lrba Lrp8 Lrpap1 Lsamp Lsm12 Ltbp3 Ltf Ltv1 Lzts3 M6pr Mab21l3 Macroh2a1 Mad2l2 Map3k21 Gck
Mapk13 Marcksl1 Mboat2 Me2 Med24 Med7 Mfsd2a Micall2 Micos13 Mief2 Miga1 Mphosph10 Mphosph8 Mpst Mrpl27 Mrpl3 Mrpl41 Mrpl44 Mrps26 Mrps7 Msx1 Msx2 Mycbpap Mycl Myd88
Myo9b Naa10 Naa20 Naa25 Nadk Napa Nars1 Nde1 Necap2 Nedd8 Nfkbia Nfyc Ngfr Nhlrc2 Nhp2 Nol11 Nop56 Nopchap1 Noxa1 Nrg2 Nrip1 Nubp1 Nudcd2 Nudt14 Nudt19
Nudt22 Nup93 Oaf Olfm2 Otulin P2ry14 P3h2 Padi1 Padi2 Pafah1b3 Parl Pax2 pc Pdcd4 Pde1c Pde7a Pdhx Pdxk Pdxp Pebp1 Pfkfb3 Pgp Phyh Pik3cb Pim3
Pla2g4a Plch2 Plekha1 Plekhj1 Plekhs1 Plet1 Pllp Pls3 Plscr3 Pmvk Pnkp Pnn Polr1e Polr3d Ppp1r1b Ppp2r2b Ppp2r2c Prag1 Prkce Prmt5 Prpf31 Prpf38a Prr5 Prxl2b Psma1
Psmb1 Psmb2 Psmd3 Psmd4 Psmg1 Ptbp1 Ptges Pth1r Ptpn5 Pxdc1 Rab17 Rab40b Rab4b Rac3 Radx Ramp3 Rangrf Rasd1 Rasef Rbm20 Rbm8a Rbp1 Rcc2 Rcor2 Rel
Resf1 Rfng Rhbdl2 Rims3 Riox2 Ripply3 Rlf Rmnd5b Rnase12 Rnf128 Rnf149 Rnf225 Rnh1 Rp9 Rpl11 Rpl36al Rps20 Rrp15 Rrp8 Rrs1 Sack1e Sbspon Scml4 Scnn1a Scube1
Sdhaf1 Sdhb Sec23b Serpina9 Sh3bp1 Shank2 Sir2l1 Slc10a3 Slc13a5 Slc1a1 Slc22a15 Slc22a5 Slc25a1 Slc25a10 Slc25a11 Slc25a39 Slc25a48 Slc26a2 Slc28a3 Slc29a3 Slc2a3 Slc34a2 Slc39a11 Slc39a14 Slc39a2
Slc39a7 Slc41a3 Slc5a5 Slc5a9 Slc6a13 Slc7a11 Smim36 Smim38 Smim7 Snai1 Snw1 Snx5 Socs1 Sox17 Sox7 Spem3 Sphkap Spns2 Spout1 Spsb4 Srgn Srm Srsf3 Srxn1 Ssu72
St3gal4 St8sia5 Stat5a Stx18 Syn2 Syne4 Syt8 Taf5l Tbcd Tcaim Tex2 Thap12 Them4 Thrsp Thumpd3 Timcc Tjp3 Tmed1 Tmem141 Tmem158 Tmem200a Tmem205 Tmem229b Tmem268 Tmem79
Tmem9b Tmtc4 Tnrc18 Tom1 Trabd2b Traf1 Treh Trmt10c Trpt1 Tsc1 Tsfm Tsnax Tspan1 Tspan3 Tst Ttc27 Txnrd1 Ube2ql1 Ube2v2 Ubl3 Ubxn2a Ugp2 Unc5cl Ung Usp25
Uts2b Vav3 Vegfa Wbp1 Wdr43 Wdr74 Wdr77 Whrn Wnt5a Ykt6 Zc3hc1 ZNF251

Down-regulated or lower (493):
Igf1, Blnk, Smad5, Slc38a7, Frem1, Bgn, Dync2i1, Depp1, Erbb3, Klhl4, Syne2, Stx3, Nid1, WASHC2C, Zer1, Tub, Akap13, Klf6, Pnpla2, Wnt2, Tmem204, Prex2, Ramp1, Rin2, Rassf4, Cend1,
Rnf39, Mmp2, Cers4, Tspan8, Cdkn1b, Grhl1, Bicral, Tac2, Prob1, Hdac8, Cited2, Plekhh1, Cldn8, Efna3, Basp1, Foxp1, Ccdc28a, Kng1, Ecm1, Zfyve27, Sgms1, Bnip3l, Hmga2, Stpg2, Ptger2,
Ndfip1, Mpz, Trhde, Cask, Lama2, Il20, Ccpg1, ZNF169, Nceh1, Akap12, Scube2, Gng11, Emcn, Sash1, Fgd3, Extl3, ZNF853, Unc13b, Fam110c, Insig2, Ddr1, Shank3, Grb10, Slc12a2, Spock2,
Trpm6, Ggn, Trpv5, Igfbp3, Mboat7, Tmem43, Plcb4, Trio, Spns1, Garin1a, Cds2, Kif13b, Sparcl1, Fndc3b, Reep4, Snorc, Calb2, Gpx3, Slc60a1, Fap, Nsd3, Tlr4, Nbeal1, Scarb2, Pcsk6,
BOD1L1, Macir, St14, Gnpda1, Cep120, Cpe, Zfp521, C1qtnf7, Dpysl2, Spaca7, Col4a6, Htr1a, Khnyn, Cul7, Trib2, Shc1, Pkd1l1, Nfil3, Alms1, Deptor, Txnip, Slc39a6, Lonp2, Tmem62, Ctsl,
Dlx1, Slc39a4, Mcoln1, Shcbp1l, Entrep2, Dnajc1, Kremen1, Cables1, Hook3, Bmpr2, Tnxb, Nsun7, Cep162, Diaph2, Letm2, Glo1, Pdia5, Cebpa, Map1lc3b, Eif4ebp1, Npy, Aggf1, Fry, Trp53inp1, Zfp36l1,
Chodl, Epb41l4b, Me1, Wdr45, Slc45a4, Rap1gap2, Akt3, Arhgef11, Atp6v0a4, Prps1l1, Col4a5, Fam117b, Hmgcs2, Faxc, Lepr, Ryr3, Shisa3, Trpv6, Rnase4, Bend7, Fnbp1l, Nt5e, Rasgef1b, Slc25a27, Slc5a3,
Xbp1, Tmx4, Xkr6, Zfp609, Fbxo32, Prrg3, Rasal2, Slc6a14, Fst, Rab11fip5, Retreg1, Sertad4, Prelid3a, Abca9, Syngap1, Med13l, Mecp2, Exd2, Ddx5, Fgg, Dtx1, Pla2g4b, Rps6ka5, Ccdc136, Vwa2,
Phf8, Vtcn1, Lifr, Sptbn1, Rab11fip1, Pck2, Rag2, Ldlrap1, Mfsd6, Rimkla, Epha1, Ube4b, Vipr2, Wdr19, Nlrp12, S100pbp, Cpsf4l, Depdc7, Invs, Hsdl1, Pxdn, Afap1l1, Cpeb2, Itga1, Gpt2,
Pdp1, Itgb8, Fam120c, Siral2, Wdr72, Hspa1l, Zranb1, Dkk3, Irak2, Plekhg1, Pla2g7, Rubcn, Slc39a8, Abcc5, Npas2, Fitm2, Vwf, Muc19, Cfh, Ift172, Xpc, C2cd4a, Ankrd61, Ak3, Ptprk,
Ppp2r5a, Hoxa10, Tmem176b, Ift122, Adgrg2, Cyria, Ccdc39, Trib3, Il20ra, Clip3, Angpt2, L3mbtl4, Fhl1, Foxo1, Abcg2, Cwh43, Ccn3, Epdr1, Rdm1, Fam227a, Cd55, Hectd1, Gabrp, Tox3, Serinc5,
Kif1a, Eeig2, Phf21a, Sfrp4, Prrg4, Cdc42bpa, Rprm, Tanc1, Hspa2, Stx5a, Erich3, Pde5a, Rnase1, Crim1, Ttc39b, Ube2b, Tbc1d19, Gda, Plcl2, Cyp26a1, Gpr137b, Zfp608, Sdc2, CCL21, Pias1,
Efna1, Ppil6, Pde4a, Cfap141, Garem1, Cblb, Ldaf1, Apela, Dip2b, Slco2b1, Casp2, Btg1, Ypel3, Tmem196, Znrf3, Sftpd, Ptgdr, Slc49a4, Plekhh2, Atp13a4, Calcoco1, Boc, Limk2, Galnt15, Htra3,
Pkd2, Prkd2, Abtb1, Kcns3, Cyp26c1, Snx30, Moxd1, Klhl5, Dhx40, Mafk, Tjp1, Mindy1, Scmh1, Galnt16, Fcgrt, Gnb4, Tmem185a, Fgf9, Smad4, Ibtk, Prxl2c, Fbln1, Inmt, Dennd5b, Ip6k1, Zfyve1,
Myzap, Map3k5, Gprin2, Steap1, Mtmr11, Nupr1, Ctdsp2, Spred1, Slc27a1, Klf2, Omp, Insr, Dram1, Ppp1r26, Klf7, Psd3, Stx16, Dock9, Trpm4, Tfcp2l1, Cplane1, Paox, Pdgfc, Jcad, Rhpn2,
Esyt2, Bmf, ZNF395, Gabarapl1, Pgf, Fam131c, Wdsub1, Hrk, Lamb1, Snx27, B4galnt4, Snx14, Prr18, Nadk2, Csf1, Slc17a5, Igf1r, Slc17a3, Eps8l2, Epb41l2, Six4, Frmd8, Igf2r, Rgr, Hexb,
Krtap17-1, Syndig1, Ocln, Acp3, Map3k12, Pld2, Grb7, Klhl31, Gpr161, Ptn, Cecr2, Bcl6, Spag9, Rere, Nfe2l3, Ctbp2, Or2at4, Haus4, Eppk1, Dennd5a, Enpp2, Cyp1b1, Ece1, Atp6v0d2, Arrdc3,
Penk, Tcf7l2, Snrk, Dnah10, Tcaf1, Kat6b, Acsl4, Vps13d, Myo1d, Itih1, Cxcl12, Scn3a, Efemp1, Snx33, Piezo2, Gdi1, Atp11a, Ino80d, Gmpr, Btc, Arsk, Lrrc66, Atg14, Nalf2, Mapre2,
Tmbim6, Chrnb1, Wasf2, Abcc4, Enpp1, Aff3, Ttll6, Amotl1, Capns2, Arhgef37, Rnf186, Tbc1d1, Adi1, Klf9, Axl, Irs2, Fam174b, Mrps6, Hmces, Prss35, Vsig10, Yars1, Zhx3, Il1a, Rgs2,
Hnf1b, Art1, Chd2, Kif21a, Klhl24, Elovl7, Kcnj6, Huwe1, Mgat4a, Cd93, Fuom, Chga, Nfe2l1, Zfp422, Tmtc2, Aicda

Study: GSE72895, GSE72896
